CPC003 VCAP 24H-ritodrine hydrochloride-10.0
Homo sapiens, Enrichr library LINCS L1000 Chem Pert

Set type: genes differentially expressed after treatment with a drug or compound
Resource: https://clue.io/

Up-regulated or higher (138):
DKFZP434A062, HGD, ARHGDIA, IRF5, ABI2, TMEM255A, DNMT1, ARHGAP22, BICD2, ARHGAP19, MAU2, RBM42, ABCC5, PSG3, MDN1, OGT, CDC42EP4, DNAI2, ASPN, ADAT1, ZNF10, COL4A3, LAP3, HTR5A, IL16,
KRT31, PTPN21, TIMM44, PRR16, GCLC, LIMCH1, STK38, GNL3L, KLHL27, IMPG1, P2RY13, SFRP1, COMMD8, BBIP1, CD4, TNFRSF11B, KAT7, CAD, TBX10, RBCK1, MOG, KCNJ12, PRKX, PPP2R5D, NR4A2,
NASP, KLF9, DEFB1, NRXN2, P2RY2, DUSP7, IDH3A, TIMP3, CPD, LGI2, SPICE1, RNF167, XBP1, KNG1, LGR4, ALPK1, HOMER2, KLHL35, GTPBP8, KERA, KHDRBS3, CAPRIN1, HS3ST3A1, AASS, TM6SF1,
NPR1, NUDT9, NPRL3, ATN1, ASMTL, AQP7, PMS2P5, PRPF18, ODAD2, PTMA, ASB4, NCK1, CEP76, TAX1BP1, TAPBPL, KRIT1, TCTN1, SOX11, CCND2, AGL, COCH, JPT2, CCKAR, NR3C1, TBC1D1,
SOS2, PGGT1B, PPP6R1, SIGLEC8, CD163, IFT22, CCR9, ITGB1BP1, QPCT, CRBN, COPS7B, CTSE, KDM4A, HMBS, EI24, APOE, TOMM34, PRKCH, ZNF768, TJAP1, GFUS, JAG2, PIGH, MMP2, GNA11,
CAPN10, PRKCI, GOLGA2, VAMP1, PSG1, DBI, KCNS1, HACL2, P2RY14, ESR1, ARID4B, MVB12B, UCP3

Down-regulated or lower (103):
- APBA1 (amyloid beta precursor protein binding family A member 1)
- DHRS12 (dehydrogenase/reductase 12)
- ASAP2 (ArfGAP with SH3 domain, ankyrin repeat and PH domain 2)
- DHDDS (dehydrodolichyl diphosphate synthase subunit)
- IGFBP3 (insulin like growth factor binding protein 3)
- EML3 (EMAP like 3)
- COL8A1 (collagen type VIII alpha 1 chain)
- CLEC1B (C-type lectin domain family 1 member B)
- CNTLN (centlein)
- ALDH6A1 (aldehyde dehydrogenase 6 family member A1)
- SPP1 (secreted phosphoprotein 1)
- NOSIP (nitric oxide synthase interacting protein)
- CPSF1 (cleavage and polyadenylation specific factor 1)
- IGFBP2 (insulin like growth factor binding protein 2)
- ARHGAP35 (Rho GTPase activating protein 35)
- CAPRIN2 (caprin family member 2)
- CLN3 (CLN3 lysosomal/endosomal transmembrane protein, battenin)
- COL6A1 (collagen type VI alpha 1 chain)
- ALDH9A1 (aldehyde dehydrogenase 9 family member A1)
- GUCY1A1 (guanylate cyclase 1 soluble subunit alpha 1)
- CCL18 (C-C motif chemokine ligand 18)
- BABAM2 (BRISC and BRCA1 A complex member 2)
- AFF1 (ALF transcription elongation factor 1)
- FEN1 (flap structure-specific endonuclease 1)
- ZNF862 (zinc finger protein 862)
- AKT1 (AKT serine/threonine kinase 1)
- ATXN7L1 (ataxin 7 like 1)
- PDIA6 (protein disulfide isomerase family A member 6)
- PRKACA (protein kinase cAMP-activated catalytic subunit alpha)
- AKR1C1 (aldo-keto reductase family 1 member C1)
- ART3 (ADP-ribosyltransferase 3 (inactive))
- DHRS2 (dehydrogenase/reductase 2)
- ZNF91 (zinc finger protein 91)
- CEP83 (centrosomal protein 83)
- B9D2 (B9 domain containing 2)
- CDKN2D (cyclin dependent kinase inhibitor 2D)
- CDK1 (cyclin dependent kinase 1)
- ACACA (acetyl-CoA carboxylase alpha)
- EYA2 (EYA transcriptional coactivator and phosphatase 2)
- DYNC2LI1 (dynein cytoplasmic 2 light intermediate chain 1)
- DFFB (DNA fragmentation factor subunit beta)
- CSTF1 (cleavage stimulation factor subunit 1)
- CHRNG (cholinergic receptor nicotinic gamma subunit)
- EIF5B (eukaryotic translation initiation factor 5B)
- CD2BP2 (CD2 cytoplasmic tail binding protein 2)
- C19orf53 (chromosome 19 open reading frame 53)
- ICAM1 (intercellular adhesion molecule 1)
- ZWILCH (zwilch kinetochore protein)
- SMC3 (structural maintenance of chromosomes 3)
- CPNE6 (copine 6)
- ELAVL4 (ELAV like RNA binding protein 4)
- CD33 (CD33 molecule)
- ETV6 (ETS variant transcription factor 6)
- ABCF3 (ATP binding cassette subfamily F member 3)
- ZSCAN2 (zinc finger and SCAN domain containing 2)
- LSS (lanosterol synthase)
- CETN3 (centrin 3)
- ZSCAN5A (zinc finger and SCAN domain containing 5A)
- HTRA1 (HtrA serine peptidase 1)
- MMP1 (matrix metallopeptidase 1)
- ZSWIM1 (zinc finger SWIM-type containing 1)
- EXOC7 (exocyst complex component 7)
- KIFBP (kinesin family binding protein)
- ZSCAN18 (zinc finger and SCAN domain containing 18)
- FXR1 (FMR1 autosomal homolog 1)
- WIPI1 (WD repeat domain, phosphoinositide interacting 1)
- FBXO38 (F-box protein 38)
- RHEB (Ras homolog, mTORC1 binding)
- ATP5ME (ATP synthase membrane subunit e)
- BPESC1 (blepharophimosis, epicanthus inversus and ptosis candidate 1)
- LILRB3 (leukocyte immunoglobulin like receptor B3)
- CD69 (CD69 molecule)
- CSPG4 (chondroitin sulfate proteoglycan 4)
- CYB561D2 (cytochrome b561 family member D2)
- COL18A1 (collagen type XVIII alpha 1 chain)
- FNDC11 (fibronectin type III domain containing 11)
- TJP1 (tight junction protein 1)
- IGFBP1 (insulin like growth factor binding protein 1)
- CNGB1 (cyclic nucleotide gated channel subunit beta 1)
- MAST2 (microtubule associated serine/threonine kinase 2)
- QTMAN (queuosine-tRNA mannosyltransferase)
- PLEKHJ1 (pleckstrin homology domain containing J1)
- ACSF2 (acyl-CoA synthetase family member 2)
- CGREF1 (cell growth regulator with EF-hand domain 1)
- RNF19A (ring finger protein 19A, RBR E3 ubiquitin protein ligase)
- ARL2BP (ARF like GTPase 2 binding protein)
- ALDOA (aldolase, fructose-bisphosphate A)
- ELAVL1 (ELAV like RNA binding protein 1)
- GNA15 (G protein subunit alpha 15)
- FAM163A (family with sequence similarity 163 member A)
- ASMT (acetylserotonin O-methyltransferase)
- BEX4 (brain expressed X-linked 4)
- FUT3 (fucosyltransferase 3 (Lewis blood group))
- CENPS (centromere protein S)
- HHEX (hematopoietically expressed homeobox)
- APEH (acylaminoacyl-peptide hydrolase)
- BTC (betacellulin)
- PPP1R17 (protein phosphatase 1 regulatory subunit 17)
- ABHD2 (abhydrolase domain containing 2, acylglycerol lipase)
- ARPP19 (cAMP regulated phosphoprotein 19)
- ESRRA (estrogen related receptor alpha)
- PLXND1 (plexin D1)
- IKBKB (inhibitor of nuclear factor kappa B kinase subunit beta)
